# Lmp1 Manipulates Content Recipient GSE155201 1

Organism: Homo sapiens
Source: Enrichr library RNAseq Automatic GEO Signatures Human
Set type: genes differentially expressed between conditions of a GEO RNA-seq study

Up-regulated or higher (250):
HMOX1, CHST15, HJURP, MLLT11, AKR1C2, CD14, NCEH1, ARRDC4, F3, CXCL1, AFAP1, PMEPA1, AZGP1, KRT81, CDH2, TNFRSF10B, GPR107, TLN2, KRT86, AMTN, ST6GAL1, TRIM16L, GFPT2, UBE2H, SLC43A3,
CCNA2, CTSA, ZNF609, ITGB6, AKIRIN2, CA12, ELOA, IL13RA1, TRABD2A, AGFG1, MMP2, VEGFA, BCL2L11, NCCRP1, OLR1, DHX8, KYNU, EXT1, PTAFR, SLC7A2, KLF10, TBC1D14, ASNS, C1orf74, CERK,
SOX4, THSD1, EDEM1, SGPL1, SETD7, TINAGL1, CST6, ARHGDIB, SDC4, SPATA13, MMP12, TTC9, TXNDC5, TNFAIP3, FUBP3, CPEB4, GPRC5A, CARS1, AFAP1L2, TGFA, RUMY1, SIPA1L2, FYN, RAB11FIP1, SCNN1A,
PSAT1, WARS1, PFKP, CALML5, CH507-42P11.8, HBEGF, TMTC4, LAMA3, SMOC1, AMIGO2, C4orf46, RAI14, MYC, NTN4, PACSIN2, RNF145, CSGALNACT1, ATP8B1, AMMECR1L, CDRT4, TXNRD1, PALM2AKAP2, KRT7, NOMO1, ENTPD4,
SOD2, IGFBP7, NET1, IVL, NCAPH, CLDN1, AIFM2, VANGL1, SNX9, FAP, NIPAL3, IL24, SHISAL1, TACC1, TGFBI, OSMR, IL1B, SH3RF2, SH2D4A, LAMC2, EFNA1, BPNT2, CTSB, LYN, DHRS3,
STC2, RCN1, RRP1B, PDIA3, NIPAL4, KHDRBS1, PTGS2, SERPINA3, B4GALT1, TRAF3IP3, GARRE1, KRT87P, EIF4EBP1, CDKN1B, B4GALT5, KLF7, PDIA4, CANT1, UPK3BL1, IER3, ADAM19, APLP2, SLC39A14, VCAN, CYP24A1,
FHOD3, UGCG, NCF2, ZDHHC23, HSPB8, DUSP6, CCND1, SH3PXD2B, GPD2, TIMP2, UPP1, ALDH1A3, SERPINE1, CTBP2, MPZL2, TNFAIP1, NFKBIA, TCF19, MADD, FBXO32, OSBP2, ELK3, FOLR3, ASAP2, ERMP1,
MBTPS1, S100A7, LARS2, SEC14L2, ID1, SPTLC2, RHOF, YWHAG, ATP1B1, SLC20A1, RRM2, MARS1, CALML3, SEL1L3, PLAU, SRXN1, ST3GAL1, KRT85, MCAM, CXCL2, PITRM1, NEDD4L, IL1A, HSPA5, POGLUT3,
FAM114A1, ICAM1, DENND5A, CTSC, ZNF217, FAM171A1, KRT75, NETO2, EAF1, MAP2, EDN1, ALDH1L2, PHLDA1, KRT8P18, MTHFD2, TP53BP2, DUSP10, MYEOV, FSTL1, GALNT6, DRAM1, GNG4, SORBS2, CYTH1, GDF15,
AREG, CAPN2, PPP1R15B, HYOU1, FAM107B, AKAP12, GARS1, IGFBP6, CTPS1, ZNF365, ITGA2, PDPN, SLC37A1, TGFB2, GALNT14, ITGB3, CTSH, MCM3, ELF3, BAMBI, NCOA7, ATP9A, CHST11, SEMA7A, CTSZ

Down-regulated or lower (250):
MSS51, DNAJB2, HPD, FKBP8, USP16, KRT10, DNASE1L3, MIB2, ETFRF1, ANTKMT, NEURL2, SYTL1, RSAD2, HSD17B7, MYL5, TRIM21, AP000769.1, MTRNR2L1, AARD, SLC27A5, KITLG, CETN2, MRI1, ASPG, CLIC3,
RPSAP18, APCDD1, RP11-50D9.1, ADTRP, NSDHL, GTPBP6, FILIP1L, CAVIN3, DCAF4L1, MTHFR, IFI44L, RPL28, IRF7, KRT13, ACSL1, CFAP58, TAF9B, ISG15, SQLE, MCRIP2, ACSS1, SLC33A2, PANO1, STAG3L3, KRT16P6,
FGFBP1, MMAB, PLIN2, PRX, TENT5B, LSS, LGALS7, LLGL2, AP5B1, IFI35, USH1G, HAGHL, INSIG1, GPC1, IDH1, POF1B, IDI1, NSMF, PKP1, EPPIN-WFDC6, RBBP8, LPIN1, IFI6, ALS2CL, CD180,
ACVR1C, H2AC8, DHCR7, FGF1, SLITRK6, PPP1R16A, CRIP2, KIFC2, ATP5MC2, EVA1B, OAS2, OLFML3, TRAPPC6A, FAM110D, NAPRT, PACRG, MTRNR2L8, ACSS2, HMGCS1, MSMO1, IL17RC, GREP1, KBTBD11-OT1, PKP3, SYT8,
KRT16, TMEM97, GAS2L1, AKT2, KRT79, SCHIP1, SLC2A4RG, FASTK, BST2, CAMK2B, AP5Z1, MACROD1, IL17RE, LCE1C, TRIM46, FBXW5, SH3BGRL, SCD, MTRNR2L12, RP11-134E15.2, WNT4, APOC1, MVK, OPA3, ATP5PO,
SESN3, TFRC, APOE, TPGS1, IFIT3, NT5C3A, CASP14, UBA7, DGKZ, ZNF567, CYP51A1, IFITM1, CXCL10, ACOT1, CASP1, STON2, HES6, LYPD1, BBLN, FGFR3, RP11-295K3.1, TNNI2, PAK6, PEG10, ALDH4A1,
STARD4, RASSF7, TNNT2, INHA, IRAK1, TM7SF2, CCDC85B, SOBP, TMOD1, KRT1, DBI, CH17-385C13.2, MTRNR2L6, ERG28, OAS1, CEBPA, C1orf122, IGFL2, ELOVL6, FJX1, PITPNM3, NOXO1, MTRNR2L10, H1-2, C19orf25,
IFI44, ACAT2, CD53, HDAC5, LGALS7B, CTSV, ACLY, RPL7P1, ABHD17A, METRN, ZNF219, TRNP1, EGLN3, EMP3, TRADD, FADS2, EBP, MXD4, C21orf91, HMGCR, IGFBP5, WTIP, MBD3, PARP10, SERPINB13,
H2AC19, MGP, NMI, MTRNR2L11, RPSAP4, MCF2, SULT1E1, PLAAT4, BBOX1, IFI27, CXCL14, SLC25A1, TSPO, URGCP-MRPS24, NUDT14, KRT14, PSMB9, PDLIM2, MAP3K11, FLRT3, SLC39A13, PNPLA3, UBE2L6, DSG1, SSBP2,
BOK, MVD, SC5D, RIN1, CTB-63M22.1, EPPIN, SYT16, RHOD, ALKBH7, GAS6, LARP7, IGFL3, FBXW7, FDPS, MTRNR2L4, GPSM2, QPCTL, KCNIP3, FDFT1, H2AC6, PCYT2, H2BC21, IFIT1, NOXA1, MAP3K7CL

Study: GSE155201
